Set: RHOA
Organism: Homo sapiens
Source: Harmonizome dataset LINCS L1000 CMAP CRISPR Knockout Consensus Signatures
Set type: gene perturbation
Association: gene-gene associations by differential expression of gene A following perturbation of gene B
Measurement: gene expression by L1000 assay
ras homolog family member A.  (NCBI Entrez Gene Database, 387)
Link: https://ncbi.nlm.nih.gov/gene/387

Increased expression (249):
FGFR3, GAS1, HOXC6, ISG15, XIC, LY75, PCOLCE, SKAP2, IL1R1, SPINK1, MAMLD1, IDE, CRIP1, CYP4B1, MS4A1, EMP2, C7, CFH, NIBAN1, PRAME, PROM1, MAGEA3, CXCR4, COL14A1, NUP85,
PDGFRA, GSTA1, MX1, CLC, QPRT, COL3A1, COL1A2, ANXA4, ELN, IGSF3, NFATC3, ADD3, PPL, IFIT1, MAP2K6, NLRP2, FBLN5, NHS, IFI44, PPP1R3C, COL6A1, ZIC1, PEG3, DEFB1, SEMA3C,
CALML3, NLGN4X, RNASE6, SHROOM2, COXFA4L2, ARID4A, CHN2, STEAP1, DHRS9, NCALD, AHNAK2, MDFIC, CXADR, TWIST1, TUBA4A, C4BPA, TOX3, GPNMB, GPX2, TMSB15A, C1RL, TIA1, ACKR3, WNT5A, SEL1L3,
CCN5, COL5A2, AQP3, COL16A1, FSCN1, PRPS2, NPTX2, MVP, MSRB1, IGFBP2, JADE2, WLS, TSPAN8, SLC67A1, DEPTOR, PDE1A, TIAM1, OLFML3, PDZRN3, TMT1A, SLC19A2, HOXB7, HAT1, PFKL, MFAP4,
CCL15, SCGB2A1, LRP4, CES1, COLEC11, APOL1, CPVL, DNMBP, EGR2, AK4, TRAPPC3, ADO, PFN2, DPYSL3, MAGED2, ANKS1A, DDB2, PBX3, HNMT, GUCY2C, APOBEC3B, GSTM3, PIR, IFI44L, CELSR2,
MAFB, LAMA5, CLEC11A, CXCL14, MEIS1, ACVR1B, LAMP3, ZCCHC14, SLC18A1, C2CD5, ACOT7, MUC16, PODXL, KYNU, CBX3, CD1C, MXRA5, ARMCX2, MX2, AHR, PMEL, NSG1, PAPSS2, DDR2, IRAG2,
TFF3, SEPTIN10, PLBD1, BHLHE41, KLHL9, XRCC5, ARGLU1, SORD, PWP1, PAN2, NRCAM, MYO1D, ENO3, HOXC4, IDO1, DAB2, POLDIP2, GOLGA8A, ALDH3B2, ID4, EGFL6, PHC1, IGF2BP3, GREB1, CFB,
MAF, BMPR1A, MFAP2, FBXO21, BST2, PSMC4, IFIT5, KLK11, CADM1, SLC1A1, MSX1, CTSK, BLNK, TDO2, VPS35, TUBA1A, HSD17B4, LGALS2, CBX1, REEP1, C1orf115, PUDP, CLU, DLK1, TST,
KDM3A, TMPRSS4, COBLL1, PRSS21, MTMR4, OAS1, VNN1, CHKB, PKM, LTBP2, TPPP3, COL9A3, MECOM, PTGIS, ITIH5, PBLD, KRT10, CAPN3, ENPP2, LGALS3BP, APOA1, IFI35, EFHC1, ACP5, ALDH18A1,
COL6A3, SERPINI1, IL1RAP, FABP1, H2BC5, STAT6, ANK2, IL7R, ANKRD10, ANXA11, JCHAIN, SPON1, ITPRID2, RESF1, SNCG, SEZ6L2, BZW1, LTBP1, NDN, HS2ST1, TYRP1, SMC1A, CCL19, KAZN

Decreased expression (249):
RHOA KRT7 EIF5A RHOB S100P CCN2 GPX1 TYMS CKS2 EIF1AY SRGN ACTB CHIC2 HLA-B LAPTM5 GNAS KDM5D RPL14 STOM PCNA THBS1 TIMM9 SCD TAGLN UBE2S
TGM2 PHLDA1 GPX3 PAGE4 CXCL1 CXCL2 LTF MBL2 IARS2 PLK2 ADORA2B KRT14 CDKN2A STK10 SPINK4 AREG ACSL1 OGFRL1 CCL5 FBN2 LIPG PCLAF RCAN1 SCGB2A2 ARHGDIB
CCNI RAP2A EIF1B DIO2 DSTN MICAL2 ZHX2 UBE2M ME1 RFTN1 FIS1 S100A8 APOC1 HBD NPY IMPDH2 NPM3 MT1E HBEGF SPCS1 AXL POLR2L NLGN1 TBC1D31 GPR88
PFN1 PDE8B DUSP5 EPHA2 PSAP LEPROT CNTN1 RPL35 HOPX CNIH1 DDX3Y RPL36 MT1X KRT19 KCNJ16 S100A14 TXNDC9 PMP2 KRT18 LMO3 ATP1A2 CSRP1 CD53 FJX1 JAG1
SFRP1 HSD17B12 HMGB3 TSPAN15 NPM1 GNLY BAG3 LST1 TGFBI CLDN4 SLC39A14 TESC SELENOT DHCR7 MED22 EMC3 RBM3 GMFG PCDH9 CYP24A1 TMPRSS11E HLA-F BACH2 COL4A2 MYT1L
ACAT1 ATP8B4 NR1D2 ANXA3 TLK2 CYP1B1 NKG7 ABCB1 CCND2 RAD23A A2M TMEM14B NDUFAF3 SPTBN1 SLC5A6 APOC2 ZFP36L2 NAA15 NCAM1 HBS1L FLRT3 COCH MDM2 ZBTB38 PLPP3
DUT MMP1 ETFA SPP1 GCLM MARCO FAM169A LGR5 SLC25A3 ADAMTS3 RGS10 NMT2 NPTN RPS17 ADAM9 DCTN3 FGG CNN3 CCDC88A EIF1 MIS18BP1 EIF5B SALL1 GABRA5 MRPS2
OXSR1 ARHGAP26 MRPL33 ALDH3A1 RPL10A CDC42EP3 EFHD1 GYPA CELF2 EFNB2 KCTD3 LACTB2 SFN AQP4 CITED1 CLIC3 SLC14A1 CD8A SPINT2 PLCH1 VAPA PITX3 POLR2D CRY1 RIN2
SCD5 RARRES1 LILRA2 SCN3A TGFB2 RFC5 CLCN4 GEM SH3GL3 PDHX FCGR3B AZGP1 CXCL5 ORM1 LYRM4 SIRT3 ARID1A TSPYL5 NME6 RPL5 CTNNA2 EIF3H DHDDS TMEM135 DAD1
ECT2 PSMA2 NEK2 DEPP1 SDS RPS4Y1 EEF1B2 DSP MBNL2 RPL26 DERL1 ARHGAP29 TAGLN3 G0S2 LGI1 MAD2L1 SNAP25 CLDN7 ZBTB16 VCAM1 PCP4 HLA-A NDUFS4 LZTFL1
